Gene list: ZNF141
Species: Homo sapiens
Database: Enrichr library LINCS L1000 CRISPR KO Consensus Sigs
Set type: genes differentially expressed after knockdown, knockout, mutation or overexpression of the named gene
Resource: https://maayanlab.cloud/sigcom-lincs/#/Download

Up-regulated or higher (244):
WDR26, COL9A2, SMARCA1, MYOZ2, MT1M, ABCC1, ROBO1, CLGN, NQO2, RFWD3, KLK2, CSAD, RPS26, CDC42EP3, ATP6V1G1, ARMCX1, PBX1, GAPDH, MICAL2, BRD2, BPHL, SFTPB, CAV2, JADE3, PRTN3,
KLK3, MSMB, MAGEA4, ATP5MC2, UBAP2, QPCT, CHTOP, IPO13, MGRN1, GNAS, HACD1, TMEFF1, LMO4, RADX, SHC1, B4GALT5, ADGRL2, ZNF721, VEGFA, COG7, LPGAT1, NOX4, RFTN1, SLC22A3, ADGRF5,
POGZ, SMURF2, LTA4H, INTS6, CHST11, MYH10, RNF144A, TBL1X, BCHE, SMAD1, ESM1, DNMT3A, TNFSF15, CEACAM8, TULP3, ZDHHC6, SLC35E2B, TACSTD2, TNFSF4, BCL2A1, TARBP1, MMP16, UBR4, RHOB, CDK13,
SHCBP1, PDGFC, S100A12, B4GALT6, FBXW2, MARF1, SLC2A5, BEX3, SAMD4A, ZNF423, CEP350, EIF5B, STON1, ID1, BRCA1, COL4A5, NOTCH2NLA, LGSN, SPOCK1, PLIN2, ABLIM1, MOXD1, JTB, MRPS16, TMEM230,
ARNT2, PRPF19, TTC17, MYBPC1, INHBE, MAGEA6, FAM114A1, MAGEB2, BACH2, HMBOX1, PLEKHM1, MEIS2, COL1A2, SETD5, TRIB3, WASHC4, NAP1L1, MAGEA3, COL4A3, MACF1, BMP2, GYPC, RELB, TNFSF10, WWTR1,
TIMP3, RPL10, MAMLD1, KLHL41, SMPX, GALNT14, MGP, TARP, MAGED1, NBPF10, DDOST, NPIPB3, ITPKB, DLST, RAD23B, BCL2L1, SELE, HELLS, MS4A3, DEFA4, PKD2, PIEZO1, DHX40, MME, FAM120A,
NUDT4, ZFP36L1, CYP39A1, CD46, EDNRA, SHB, GINS1, ARID4B, MAGEA11, IL33R, SOBP, ORC6, PRKD1, ALDH5A1, ADAR, ORC1, SRSF11, DHRS7, TKTL1, TIMP1, SERF2, IRS2, TAL1, NPIPA1, GNS,
CERS2, TBC1D8B, SUSD5, ANXA3, PRPF4, MPO, MXI1, GPR161, ZNF268, CEACAM6, SPRED2, GNPAT, HOPX, MSLN, PRUNE2, DNAJA3, CPOX, ARG2, SRPRA, ANGEL2, PSAP, ST3GAL6, S100P, MTR, IARS2,
LAMP3, LEPROT, PAGE4, MAVS, PRSS21, PRG2, ARHGAP6, PLEKHA1, SEMA3E, C7, USP9X, NLGN1, TRIM14, PPP2R5E, USP36, HPGD, CAV1, MMP8, P4HB, ARHGAP29, CDH19, GULP1, COPA, ANGPT2, PTK7,
DKK1, ERO1B, CUX1, ALDH1A2, IFI27, ZEB1, CADPS2, G3BP2, PSAT1, BPI, FBN2, ECM1, ZNF281, CCDC47, PDXDC1, MAOB, POPDC3, CKAP4, ELANE

Down-regulated or lower (247):
ACKR3, ACTG2, ADAM28, ADAMDEC1, ADH1C, ADH5, ADM, AGT, AK4, AKR1B10, ALDH7A1, ALDOA, ALPL, AMDHD2, APOBEC3B, AREG, ARPC4, ASPH, ATP6V1A, ATP6V1H, BHLHE41, BIK, BLNK, BTK, C1QA,
C1QB, C3, C4BPB, CA12, CA2, CALML3, CALR, CAPZA2, CASP1, CASP2, CCL19, CCL21, CCL8, CCNB1, CCR1, CCR5, CD36, CD8A, CDC42EP4, CDH1, CDKN1C, CEACAM7, CFD, CFH, CHEK2,
CHMP6, CLCA1, CLCA4, CLIP3, CLTB, CLU, CNN2, COL14A1, COXFA4L2, CRABP1, CRIP2, CRLF1, CRYAB, CSRP1, CTIF, CTNNB1, CTSZ, CXCL12, CXCL14, CXCL9, DHRS11, DHRS9, DNAJB1, DNASE1L3, DSP,
DUSP11, DUSP2, EFEMP1, EGR3, ELN, ELOC, ENTPD3, EPB41L1, EPHB6, EVI2A, EVL, FARSA, FCGBP, FCGRT, FEZ2, FGL2, FOLR2, GAS1, GLUL, GMDS, GPR183, GPX2, GPX3, GRAMD2B, GRAMD4,
GSTM3, GSTT1, GUCA2A, GZMK, HCK, HIGD1A, HK2, HLA-DMB, HPRT1, HSBP1, HSD17B2, HSPA6, ID4, IDO1, IFI30, IGSF6, IL10RA, IMPA1, INA, ITGB2, ITM2A, JCHAIN, JMJD6, KCNJ2, KDM5D,
KIF1B, KLRK1, KRT15, KRT17, KRT18, KRT23, KRT8, L1CAM, LASP1, LGALS2, LGALS4, LILRB1, LIMK2, LPCAT4, LSM5, LY6E, LY86, LYN, LYZ, MAB21L2, MAP2K6, MAP7, MAPT, MARCKSL1, MDFIC,
MFAP5, MRPS30, MS4A6A, MUC5B, MXRA8, NHERF1, NNAT, NPY1R, NRIP3, OLFM1, OSBPL3, PAF1, PDE4DIP, PDGFD, PEX2, PFKL, PIGR, PLA2G2A, PLAC8, PLEKHB1, PLK1, PLXDC1, PLXNC1, POU2AF1, PRODH,
PSMD10, PTDSS1, PTPRN2, PTS, PUF60, RAB20, RANBP1, RARRES1, RCAN1, RCAN2, REEP1, REG1A, RIDA, RIMS3, RNASE6, RPA3, RPS4Y1, RTN1, RUVBL1, S100A2, SCARB1, SDC2, SELENBP1, SELENOP, SERPINB1,
SERPINB5, SERPING1, SLC1A3, SLC4A4, SNCG, SNRNP25, SOX9, SPATS2L, SPINK5, SSBP2, SST, STC1, STMN2, SYNGR3, TBC1D9, TCL1A, TFF1, TFF3, THOC7, TM4SF1, TMEM126B, TMEM14A, TMEM176A, TMEM176B, TMEM47,
TMEM70, TMPRSS3, TMT1A, TNC, TNFRSF1B, TNFSF13, TOX3, TPBG, TPM4, TPPP3, TRIM29, TSPAN8, TUBA4A, TWF1, TXN, UCP2, VDR, WDR7, YWHAE, YWHAH, ZEB2, ZG16
